# 3hr nifedipine

Organism: Rattus norvegicus
Source: Enrichr library TG GATES 2020
Set type: genes differentially expressed in rat or human cells and tissues after a compound
Resource: https://toxico.nibiohn.go.jp/english/

Genes (494):
Aass, Abcc3, Abhd13, Ablim3, Ackr3, Ackr4, Acox2, Actc1, Actg1, Acy3, Adamts1, Adh4, Adm, Adra2b, Afg2a, Aifm2, Akap12, Akap13, Akap8l, Aldh1a3, Aldoa, Anapc2, Angpt2, Ankrd44, Anks4b,
Anxa1, Apbb2, Apbb3, Apex1, Apobec1, Apol7a, Aqp1, Por, Arhgap23, Arl11, Arl4d, Armcx3, Asl, Aspg, Atp1b1, Atp8a1, Atrx, Avpr1a, Azin1, Bckdk, Bcl6b, Bcor, Bet1l, Bmp2k, Bnip3,
Btg2, C11h21orf91, C13h1orf115, C19h1orf198, C1h19orf12, C1h19orf48, C5h8orf34, Cables1, Calcrl, Cant1, Caprin1, Carhsp1, Casp8, Cc2d2a, Ccdc120, Ccdc86, Ccn1, Ccn2, Ccnb1, Ccng2, Ccnyl1, Cebpd, Cebpz, Cep152, Cep164,
Cers6, Cflar, Chac2, Chd7, Chd9, Chlsn, Cinp, Cirbp, Cklf, Cks1b, Clec4a2, Clec4a3, Cobl, Coq10b, Crem, Csgalnact2, Ctps1, Ctsl, Cxcl11, Cxcl12, Cyp26a1, Cyp2u1, Cyp4b1, Dbr1, Ddhd2,
Ddx21, Deptor, Dipk2a, Dlg3, Edc3, Edn1, Eef1akmt2, Eef1e1, Eef2k, Ehbp1, Eif1a, Eif1ad, Eif2ak3, Eif2b3, Eml1, Eml4, Eola1, Epb41l5, Eppk1, Eva1a, Evi2b, Exoc8, Extl1, Fabp7, Fam117a,
Fam222a, Fbxo34, Fem1a, Fgfr3, Fhl1, Fhl2, Filip1l, Fkbp5, Flna, Fmo3, Foxp1, Fpgt, Frk, Frmd6, Fzd1, Gadd45b, Gar1, Gck, Gemin4, Gjd3, Gls, Gmnn, Gnl2, Got1, Gpam,
Gpatch4, Gpcpd1, Gpd2, Gpr37, Gpr68, Gtpbp4, Gucy1b1, Hdac11, Heatr1, Heatr4, Hectd1, Hey1, Hhex, Hnrnpdl, Hpgd, Hsd17b2, Hsd3b7, Hsf2, Hyal2, Hyal3, Hycc2, Hyls1, Id1, Id2, Ifi44,
Ifit2, Ifrd1, Igf2bp3, Igfbp2, Igip, Igsf10, Inhba, Inmt, Inpp5f, Insig2, Irf2bp2, Irf6, Irgm2, Irs2, Itprid2, Jcad, Kank1, Kank2, Kcnj8, Kctd10, Khdrbs3, Kif21a, Klf11, Klf2, Klf3,
Klf4, Klf6, Klhl23, Klhl7, Kras, Lamc1, Lancl1, Lbhd2, Ldlrad4, Limk2, Lmcd1, LOC100910424, LOC100912041, LOC100912151, LOC100912622, LOC102546432, LOC102546572, LOC102547700, LOC102550246, LOC102552343, LOC102554026, LOC102554796, LOC102554883, LOC102555644, LOC120102855,
Lox, Lpar6, Lpin1, Lpin2, Lrat, Lrrc32, Lrrfip1, Lrrn3, Luzp1, Lysmd4, Lyst, Macir, Maff, Mafk, Mak16, Mapkapk2, Mat2a, Me3, Mef2d, Meis1, Meis2, Metrnl, Mgat2, Mical2, Mios,
Mlc1, Mpdz, Mphosph6, Mrpl47, MTERF1A, Mtf1, Mtfmt, Myo18a, Myorg, Ncdn, Ndufaf4, Nfam1, Nfe2, Ngdn, Nhsl2, Nifk, Nip7, Nmrk1, Nnmt, Nol12, Nol8, Nolc1, Nop56, Nop58, Nr1i3,
Nr5a2, Ntmt1, Nudt4, Nufip1, Numb, Nup54, Nupr1, Onecut2, Osbpl11, Osgin1, Otub2, P2ry1, Pabpc1l2a, Pak1ip1, Palm2akap2, Papola, Paqr7, Parp16, Parp9, Pcdh20, Pcnx4, Pcsk6, Pdcd4, Pdcl3, Pdgfra,
Pdzrn3, Per2, Pgcka1, Phf21a, Phldb2, Pik3r1, Pkp4, Pla2g12a, Pla2g4a, Plxna2, Pmepa1, Pno1, Polr1f, Ppan, Ppargc1a, Ppargc1b, Ppcs, Ppfibp2, Ppp1r15a, Ppp1r2, Ppp2r1b, Ppp4r2, Pprc1, Pptc7, Prdm10,
Prkd3, Prss23, PRSS43, Pter, Pth1r, Ptpro, Pvr, Pxdc1, Pxmp4, Pyroxd2, Rab40b, Rabgap1, Racgap1, Rad17, Rapgef5, Rasl10a, Rassf1, Rb1, RBM12B1, Rbm34, Rbm47, Rcbtb1, Rdx, Rell1, Rem1,
Rem2, Retreg1, Rexo4, RGD1559600, Rgs2, Rhob, Rhobtb1, Rnf152, Rnf181, Rora, Rpf2, Rpp38, Rrp12, Rrp1b, Rrs1, Rtp4, Rxrg, S1pr1, S1pr3, Sav1, Sdc4, Sdr42e1, Sds, Sec14l2, Senp7,
Serpine1, Sfxn5, Sh3pxd2b, Shb, Shisa3, Siglecf, Sik1, Skil, Slc19a2, Slc20a1, Slc22a23, Slc25a15, Slc25a25, Slc25a29, Slc29a1, Slc30a1, Slc39a6, Slc41a3, Slc46a3, Slc7a1, Slfn5, Snap23, Sox17, Spata7, Sptan1,
Srf, Srsf5, Srxn1, Stambpl1, Stx18, Stx2, Syncrip, Synm, Synpo, Sys1, Tacc2, Taf4b, Tagln, Tbc1d14, Tcf7l2, Tent5a, Tfap4, Tfdp2, Tgfb1i1, Tgfb3, Tgif1, Thbd, Thoc5, Ticam1, Tifab,
Timp1, Timp3, Tlcd4, Tlnrd1, Tmem106b, Tmem164, Tmem26, Tmem268, Tnfaip1, Tnfaip8l1, Tnfrsf11b, Tnfrsf12a, Tom1l1, Tp53rkb, Tpm2, Tpm4, Tppp, Trak2, Trib2, Trim35, Trim36, Trim45, Trim65, Trmt6, Trmt61a,
Tsku, Tsr1, Ttc7b, Ttpal, Tubb6, Txnip, U2af1, Ube2g2, Ube2h, Urb1, Utp15, Utp18, Vcl, Veph1, Vipr1, Wdr12, Wdr3, Wdr43, Wdr75, Wipf1, Wnt2, Wnt4, Wsb1, Wwc1, Xiap,
Zcchc24, Zeb2, Zfand2a, Zfhx3, Zfp213, Zfp467, Zfp568, Zfp612, Zfp655, Zfp68, Zfp770, Zfp800, Zhx2, Zmynd8, ZNF638, Zng1a, Znrf1, Znrf3, Zyx
